Gene list: GSE189356 5 V 6 DEXAMETHASONE MOUSE
Species: Mus musculus
Database: Enrichr library RummaGEO DrugPerturbations 2025
Study: GSE189356
Set type: genes differentially expressed after treatment with a drug or compound
Resource: https://rummageo.com/

Up-regulated or higher (436):
Arv1, Zzef1, Kmt5b, Nsun7, Trio, Grip2, Sack1b, Ing5, Spry4, Carmil2, Sema3a, Mtf1, Cd86, Kdm2a, Kcnab2, Mrtfb, Zbtb26, Kat6b, Herc2, Galnt7, Ahctf1, Dync1h1, Primpol, Dnajb14, Fbxo41,
Fcrl2, Rnasel, Chd2, Nhlrc2, Cacna1g, Anapc1, Ccdc93, Hinfp, Prdm10, Srrm2, Prrc2b, Ankrd17, Hif1an, Wsb1, Zdhhc5, Clec12a, Kmt2d, Ankrd50, Rbm5, Frmpd2, Plxna3, Nyap2, Zscan18, Zfp618, Taf2,
Usp7, Arhgap32, Prex2, Zc3h7a, Synpo, Marf1, Plau, Szt2, Milr1, Tube1, Hipk2, Aqr, Tbc1d23, Psip1, Rad54l2, Dbx2, Ankrd16, Akt3, Frmd4a, Ric1, Zbtb4, Abcc5, Ank3, Erc1, Sfswap,
Usp24, Sycp2, Atrn, Angptl8, Cdk12, Ncoa6, Kif13a, Mapkbp1, Dhx33, Hectd4, Fhip2a, Padi3, Cenatac, Supt6, Ms4a14, Dennd5b, Adcy7, Wnt5a, Pigg, Acap1, Il10ra, Plxna1, Srcap, Cbl, Kif15,
Arhgap20, Dido1, Pdpk1, Herc1, Garem1, Dpp8, Rbfox2, Ptchd1, Stat2, Cplane1, Chd8, Son, Rufy3, Fyco1, Apaf1, Bcl2, Mtcp1, Znfx1, Gse1, Spaca6, Katnip, Sec11c, Golga1, Heatr5a, Dennd6b, Ncor2,
Btbd8, Ylpm1, Rnf24, Atxn1l, Ptpn9, Nrp1, Sbno1, Slc16a6, Sipa1l3, Cnot1, Ptger1, Ino80, Fev, Ccdc183, Opalin, Per3, Eif4g3, Leng8, Hspg2, Ep400, Macf1, Dnal1, Kif3a, Itga11, Nbea,
Ccnl2, Ank1, Eml5, Kansl1, Pcnx3, Mthfr, Alpk1, Opa1, Prrc2c, Prpf8, Fktn, Arhgap21, Pcnt, Trrap, Hnrnph1, Helz2, Zfr, Bnc2, Baz2b, Brd8, Nhsl2, Rgs11, Slc6a4, Dock7, Phlpp2,
Tcf20, Mtcl2, Fryl, Ralgapb, Etv4, Mex3b, Dock2, Pnisr, Gpr162, Fbxl20, Zgrf1, Cd48, Shroom4, Smurf1, Luc7l3, Srgn, Ptpre, Mapk8ip3, Rnf213, Zfp318, Rad18, Rabgap1, Sp1, Cdk6, Gab1,
Chad, Dgkq, Zfp608, S1pr3, Exoc6b, Arglu1, Ankrd52, Trim56, Mast4, Cep164, Gpalpp1, Adgrl1, Dnah6, Sugp2, Tsc1, Sec16a, Srsf11, Usp48, Btbd7, Zmynd15, Cd27, Ikzf2, Pkib, Heatr1, Huwe1,
Man1a, Snrnp70, Bcl6b, Snx30, Fam20c, Epha4, Wwtr1, Srsf5, Pde4b, Tbk1, Nckap1l, Sesn3, Plekhn1, Ttyh2, Snx29, Zscan26, Notch1, Trp53bp1, Arhgap28, Cd38, Tnks2, Cttnbp2nl, Napb, Fam13b, Rbm33,
Tmx4, Spred3, Dicer1, Stox2, Pou2f1, Pan3, Muc3a, Ddx17, Gemin5, ZNF449, Tbc1d9, Ppid, Pabpn1, Dstyk, Nid1, Wdr13, S1pr1, Atp9b, Gfpt1, Siglec15, Iws1, Creb3l4, Clk4, Zfp106, Tcerg1,
Tubgcp3, Ankfy1, Nadk2, Sertad4, Slx4, Usp40, Clk2, Igf2r, Efnb2, Trim39, Rmnd1, Faxc, Tonsl, Cog3, Traf3, Dclre1a, Actl10, Pcdha6, Fan1, Fam204a, Mon2, Cfap74, Epg5, Mdm4, Rgs1,
Baz2a, Plekhd1, Adam19, Stx17, Ubr4, Nktr, Cyth4, Mobp, Morc3, Stard9, Amot, Lcor, Rnf20, Ankrd11, Klf12, Fhip2b, Chd6, Gapvd1, Ddx19b, Phf1, Hic1, Kif26b, Taf1d, Mc3r, Bptf,
Utrn, Wdr37, Samd8, Plekha6, Zkscan2, Pcdh18, Setd1a, Rwdd3, Ice1, Dync2i1, Ppox, Tnni3, Lins1, Spry1, Ttc28, Kctd18, Lrp1, Nup153, Bltp3b, Epsti1, Brwd1, Pik3cg, Tektip1, Tiam2, Kidins220,
Vegfa, Srgap2, Wdfy3, P2ry4, Gprasp1, Pdpr, Nfkbiz, Mdn1, ZNF236, Nfam1, Mas1, Golga4, Kcnd1, Ago2, Setd5, Csnk1g1, Hivep1, Snrnp48, Iho1, Prrg4, Sptbn4, Crebzf, Gria1, Kcna3, Lpin2,
Nbas, Tanc2, Nsd2, Cd72, Ogt, Arhgap4, Slc22a17, Itgb3, Tmem253, Gcn1, Hcfc1, Dhx15, Ankle1, Tia1, Atf6, Pcdhgc5, Tbc1d31, Nphp3, Iffo2, Ttc39b, Tulp4, Arl4c, Ednra, Spns1, Gsdmd,
Pcgf6, Gtf3c4, Nin, Spg11, Greb1l, Btn1a1, Ubr2, Trim17, Med23, Ano6, Gapdhs, Pask, Tial1, Larp1, Hnrnpdl, Dgkk, Rftn1, Atf7ip, Ubr5, Ddx5, Kmt2a, Tnks, Ncald, Fat1, Synpo2l,
Amn1, Itih4, Snapc3, Lrrc71, Slit3, Mief1, Sos2, Aqp9, Ncor1, Txk

Down-regulated or lower (411):
Abhd17b, Acaa1a, Acadl, Acot11, Acot13, Acox1, Acy3, Adamtsl4, Adi1, Ak3, Akap1, Akip1, Aldh1b1, Aldh6a1, Als2cl, Anxa1, Anxa11, Anxa4, Ap1s2, Ap2s1, Apba3, Atg7, Atoh8, Atp1a1, Atp5mc3,
Atp5mg, Atp5mj, Atp5pf, Atp6v0d1, Atp6v1d, Atp6v1e1, Atp6v1g1, Atp6v1h, Auh, Avil, Baiap2l1, Bbln, Bnip3, Bola1, Bsg, Bub3, Bud31, C1qbp, C1rl, Cacng7, Cadm3, Calml4, Capg, Capsl, Cavin3,
Ccdc92, Ccn2, Cd1d1, Cd82, Cdk5rap1, Cenpx, Cfap100, Cfap300, Chchd2, Chrm2, Cisd1, Cisd3, Clta, Cnot11, Commd6, Coq10a, Cox16, Cox20, Cox7c, Cstb, Dab2, Dact1, Dazap2, Dbi, Dbnl,
Dbr1, Ddit4, Ddost, Ddt, Dennd2b, Dhrs1, Diras1, Dmac1, Dnajc30, Dtna, Dtnbp1, Dusp13a, Ebpl, Edf1, Edn1, Egfl7, Eif2b4, Eif3f, Eif3m, Eif4a3, Eif6, Elmod3, Elovl4, Elovl5, Emc10,
Entrep1, Epop, Etfa, Fam163b, Fam180a, Fbl, Fbxo8, Fbxw4, Fkbp5, Foxo3, Foxq1, Foxred2, Frmd5, Fst, Fundc2, Gabarap, Galk2, Gdf5, Gdpd2, Galt, Gldc, Glmp, Glrx, Glul, Gm2a,
Gpbar1, Gprc5a, Grhpr, Grina, Grn, Gstt1, Gtf2b, H3-3A, Hacd2, Hagh, Hdhd3, Hes6, Hexim1, Hgsnat, Hibadh, Higd1a, Hmox2, Hnrnpab, Hrct1, Hs1bp3, Hsdl2, Hsf2bp, Hspb2, Idh2, Ifnlr1,
Ift43, Igsf11, Ilf2, Ints11, Itga5, Bri3, Itpa, Itpk1, Kcnn1, Kdelr1, Khdrbs1, Klf13, Klf15, Klf5, Klf9, Klhl2, Klhl26, Krt14, Lama5, Lamp1, Lamtor1, Lamtor5, Larp1b, Limd1, Lmna,
Ly6d, Magohb, Malsu1, Map1lc3b, Map7d2, Mat2b, Me3, Mettl18, Mettl9, Mfge8, Mgst1, Micos10, Mif, Mknk2, Mlxipl, Mnat1, Mocs1, Mrpl17, Mrps25, Mrps33, Mrto4, Mtarc2, Mthfd1, Mtnr1b, Mxd1,
Mybph, Nabp2, Narf, Nbdy, Ndrg1, Ndrg2, Ndufa3, Ndufb1, Ndufb9, Ndufs4, Ndufs5, Ndufs6, Ndufv3, Nfil3, Nim1k, Nmt1, Nod1, Npc2, Nsmce2, Nudt14, Oat, Oaz1, Ociad1, Osbpl9, Otulin,
P2rx2, P2rx5, P3h4, P4hb, Pak1ip1, Panx3, Paqr6, Pard6a, Pcbp1, Pcbp2, Pccb, Pcdhgc4, Pdcd6, Pdk2, Pebp1, Per1, Pex13, Pgm1, Pgp, Pik3ip1, Pitx2, Pkmyt1, Pak1, Pld1, Plekhf1,
Pmepa1, Pnpo, Poldip2, Polr2d, Polr2i, Pomp, Pou2af1, Ppib, Ppl, Ppm1d, Ppp1r11, Ppp2r2d, Prcp, Prodh, Prxl2b, Psenen, Psma1, Ptchd4, Ptdss1, Ptgr1, Ptma, Ptrh2, Pxmp4, Rab34, Rab40c,
Rab7, Rad23a, Rai2, Rarg, Rasa3, Rbbp4, Rbm42, Rbx1, Rfk, Rgcc, Ripply1, Rnf187, Rnf7, Rnh1, Rraga, Rsl24d1, Rundc3b, S100a13, Sap30, Sbk1, Scamp2, Sdc1, Sdha, Sdhd, Sdr42e1,
Selenok, Sem1, Sema4a, Sephs2, Serpinb5, Serpinc1, Sesn1, Sez6l, Sgk1, Sh3tc2, Sik1, Skp1, Slc1a5, Slc25a30, Slc25a5, Slco1c1, Slurp1, Smad6, Smarcd3, Smim30, Smim7, Smim8, Smtn, Snai1, Snapin,
Snta1, Snx1, Sord, Sox21, Sox4, Spcs1, Spcs2, Spg21, Sphk1, Srd5a3, Srm, Srsf9, Ssr4, St3gal4, Stard10, Stk38, Stmp1, Stom, Stt3b, Stx18, Sult1a1, Sumo1, Sumo2, Supv3l1, Tacr3,
Tax1bp3, Tbccd1, Tcf23, Tead4, Tex264, Them6, Thoc7, Tm2d1, Tmbim6, Tmco1, Tmem109, Tmem147, Tmem160, Tmem176a, Tmem176b, Tmem177, Tmem230, Tmem232, Tmem38b, Tmem50a, Tmem59, Tmem9b, Tom1, Tomm6, Tpmt,
Tpst2, Trafd1, Trim24, Trim29, Trim63, Trnp1, Tsc22d1, Tsc22d3, Tspan15, Tspan18, Ttc27, Tubb4a, Tvp23b, Txndc15, Tyw2, Ubac2, Ube2k, Ufc1, Uqcc2, Usf2, Usp2, Usp22, Usp3, Ust, Vapa,
Vipas39, Vps37c, Wbp1l, Xpnpep1, Yipf3, Zar1, Zbtb7c, Zfand5, Zfp185, Zfp691, Zhx3
